Silenced gene: SRRD
Species: Homo sapiens
Database: CM4AI KOLF21J CRISPRi Gene Perturbation Atlas, Harmonizome

Up-regulated genes (215):
ADAM12, ADORA3, AKR7L, AMER3, AOAH, AOX1, APLN, APOC4, APOL6, AQP6, ARF4, ARL14EPL, ARRDC1, ASB9, ATL1, BAG2, BCL2A1, BCO1, BIRC7, BTBD16, C11orf96, C13orf46, C19orf67, C1QTNF8, C3orf80,
C4orf50, C8orf89, CALML5, CALN1, CAMK2D, CARMIL3, CATSPERZ, CCR4, CD19, CERT1, CHAT, CHCHD5, CHRDL2, CHRNG, CLCA1, CLRN2, CRABP1, CRYBA1, CTRB1, CXCL1, CYP4B1, DBX2, DCAF8L2, DEFB135, DHH,
DKK1, DKK4, DMRTB1, DNASE2B, DNTT, DRD1, DUS1L, EDAR, EDRF1, EXPH5, EZHIP, FAM228A, FAM9B, FDFT1, FGF7, FIBIN, FKBP3, FNDC9, FOLR1, FOXC1, FRAT2, FRK, FTCD, GARIN1A, GC,
GFI1B, GJC2, GJD4, GM2A, GOLGA6D, GOLT1B, GPR161, GPR85, GRIN3A, GSDMC, GUCY1A1, HLA-DQA1, HMX3, HNRNPA1L3, HORMAD1, HPGDS, HS3ST6, IFNE, IGFL3, INKA2, KCNA6, KCNC2, KCNIP2, KCNJ1, KCNK3,
KCTD8, KIF21B, KISS1, KLF1, KLF2, KLHL1, KLK5, KRT17, LARP4B, LDHC, LHX2, LMO4, LRRC15, LRRC70, MAPK11, MAPK6, MEFV, MFAP3L, MOV10L1, MPP4, MRPL18, MS4A14, MUC13, MYF6, NCF1,
NEDD9, NFXL1, NHLRC1, NLRP5, NOTCH2NLB, NPIPB9, NPL, NR5A1, NTRK2, NXNL1, OLFM4, OR13A1, OR2B6, OR2J2, OR2J3, OR52E4, OR56B1, PACC1, PADI6, PCDHAC1, PCDHGB2, PCDHGC5, PDGFA, PHC2, PHEX,
PKP1, PLCXD2, PNLIPRP1, POTEI, PRSS21, PTH1R, QNG1, RAB11FIP5, RAB6D, RAB7B, RD3, RERGL, RGR, RGS8, RHOXF2, RIMBP2, RNASE8, RNASE9, ROPN1B, ROPN1L, ROS1, RRAD, RS1, S100A1, SCGB3A1,
SCN10A, SCYL3, SERTAD4, SERTM2, SETDB1, SFTA2, SGCA, SHISA3, SIRPB1, SIX2, SLC10A1, SLC10A5, SLC35G5, SLC7A9, SLFNL1, SMARCAD1, SMURF2, SPINT3, SPMIP4, SPOCK2, ST3GAL2, STAG1, STAP2, STEAP4, TACR2,
TAGAP, TAL1, TBP, TEX48, THEMIS, TIFA, TMPRSS4, TNFRSF6B, VAX2, WFDC10B, XPO7, ZACN, ZC2HC1B, ZFP42, ZNF558
